# TTBK1

Organism: Homo sapiens
Source: Harmonizome dataset LINCS L1000 CMAP CRISPR Knockout Consensus Signatures
Set type: gene perturbation
Association: gene-gene associations by differential expression of gene A following perturbation of gene B
Measurement: gene expression by L1000 assay

tau tubulin kinase 1.  (NCBI Entrez Gene Database, 84630)

Increased expression (250):
S100A8, CXCL12, S100A9, S100A7, HBB, LGALS13, SNCA, PLN, LYZ, DNAJA3, PITX1, PTK2, EEF1A2, NHS, DCXR, ACAT2, CEMIP, PSAT1, ARID4A, CPVL, IMPDH2, MYBL2, BIRC5, HBD, BPHL,
SLC25A15, GNAS, RPS4Y1, CDCA4, PI3, ASH2L, PUF60, CA2, SYNGR3, MYH10, LTF, RUVBL1, CCNA2, TLR4, DHCR7, PIP4K2B, GINS1, PTGER3, NUDT21, AURKB, PXDN, PGD, RNASEH2A, SLC4A1, DNASE1L3,
TFPI, CRIP2, PPBP, TPX2, DLK1, PLAT, PIH1D1, EIF4EBP1, MNDA, AGPAT1, DEK, FBL, KRT18, NQO2, LSM5, SEPHS1, OBSL1, SELENBP1, SLC5A6, CDCA3, FST, MAL, SYNE3, MANF, DHCR24,
CD2, EIF1AY, MAPKAPK3, RMI1, NDN, RPA3, FCER1A, SMCO4, NCAPD3, CIAO3, TNNC1, PLK1, DHTKD1, TCL1A, ESD, LEFTY1, PRDX2, XPO7, B3GNT1, NPY1R, PCGF2, DEFB1, DIRAS3, LTB, UBE2E3,
CRELD2, IDI1, TEAD4, NUDT1, SNRNP25, FABP4, TCFL5, PCYOX1L, TPM4, ASPN, TBC1D9, CBFB, PSMA7, LST1, C7, TDP1, SOX11, SORBS1, ASF1B, ERLIN2, PRMT1, SET, ADGRG6, ELOVL6, EIF4B,
SEC13, HAUS4, DCPS, FADS1, DDIT4, NID1, GSTM2, GDF15, PRKD3, ANXA6, PXMP2, MYH6, PEG3, SDC1, HIRIP3, CSTA, ATRAID, TSPAN8, HSDL2, ZCCHC24, NIBAN1, MS4A3, PDIA6, GZMB, HHEX,
SPARC, NELL2, H2AZ2, SLC35A5, SRPX, THYN1, SLC2A4RG, IDH2, NR2F2, CNOT8, ABHD10, HMBS, SLC29A2, PSMC3, NMU, PLPBP, ILK, RCN2, HADHA, BANK1, GZMK, NCAPD2, DCTD, SELL, PBX1,
MB, UBE2C, GSTM1, TFDP1, NELFCD, PAFAH1B3, SERPINF1, EFEMP1, IL7R, PDIA3, THEM6, ADRA2A, FANCG, PCK2, DHPS, OIP5, HACD1, SNHG32, TCEA1, CCR5, ELANE, DPYSL3, PCCA, HAT1, NELL1,
IFITM3, RNF130, TYRO3, SVIL, DAXX, H1-10, TRMT5, PLS3, CARHSP1, GCA, PIMREG, PIGP, SLC25A11, PHLDA1, MPO, CAMK2N1, CCKBR, COQ8A, CLEC4A, GSTM3, AOX1, GOT2, STEAP1, KAT8, SERBP1,
TRMT2B, PPP3CB, TIMM22, CBS, CLIC3, CD200, MKNK2, PRKCA, CDH1, LTA4H, ARG1, SUCLG2, ALCAM, SALL2, DCP2, POLA2, GULP1, DES, WNT5A, HMGB2, LAGE3, GASK1B, ANP32A, RPP40, NDUFA7

Decreased expression (249):
IFI6, IFI44L, IFI27, IFIT1, MX1, ISG15, XIC, IFI44, HERC6, DAPK1, CADM1, PARP12, IFIT3, TNFSF10, RSAD2, HSPA1A, OAS2, CXCL10, WASL, HMOX1, SNX11, OAS3, CDK5RAP3, DUSP5, MID1,
AKR1C3, TPSAB1, IRF7, STK26, H2BC5, CASP10, TENT5A, CRYAB, XAF1, IRF9, USP18, OAS1, MX2, GPNMB, KRT14, IFIH1, SOX4, KDM5A, SPATA20, GOLGA8H, NEAT1, SMURF2, NFAT5, TYMP, RRAGD,
EZR, RELB, HERC5, BTG1, H2BC12, KLHL24, KLF5, CCN3, CCNG2, AGAP1, RNF19B, NRCAM, BAZ2A, GGT1, RHOB, S100A11, DUSP10, STAT1, IGF2BP3, RAB9A, MAP7, AOC1, PLK2, WSB1, LPCAT1,
CSRP2, ASS1, SAT1, EMP1, LAMC2, IER5, MED13, MPPED2, RRAGC, IGF1R, SPAG9, IL13RA2, TNFAIP2, SPINK1, BRD2, GALC, PGGHG, CA12, GLOD4, ADIRF, RHOBTB3, RBM34, MLLT11, FOSB, BIK,
PLXND1, DYNLL1, PEG10, SYT1, SLC2A6, MGP, PPFIA1, ITGB4, SAMD9, APOD, MT1M, CP, KLK11, KMT5B, BCL3, IFI35, CD38, MFHAS1, PELI1, GLS, KRAS, UBE2L6, MXD4, CCL8, SPATS2L,
MYC, OGT, DNAJB2, PILRB, DDX60, UCHL1, INPP4B, JUNB, CD163, TPD52, DYNC1LI2, GAREM1, ENC1, APLP2, IGF2R, DOCK9, CXCR4, GOLGA8A, GPM6B, MT1E, PLCB1, AKAP12, SMAD7, SCN3A, AKR1C1,
EFNB2, NPEPL1, TMEM176B, GNA11, MN1, IFIT5, C21orf91, GSN, NFATC3, MGLL, NBPF10, SSX1, MPC2, MXRA5, ATF7IP, MINK1, PLEKHM1, SNRNP70, SLC75A1, OFD1, NTRK2, GSR, SPINK2, SYNE1, SFTPB,
ARID4B, STK25, RETREG2, CREB3L2, SLC25A14, RIGI, GOLIM4, SHC1, LUC7L3, SLC34A2, LGALS3BP, ATP6V1C1, C1QB, BAZ2B, MVP, SWAP70, PTN, DRC9, RAP2A, TRIM22, PTK2B, BBX, KDM6B, SCRG1, C1QA,
DDA1, SNAP25, PIP, GOLPH3, UPP1, SIK1, HSD17B14, MAST4, CHIC2, CCDC86, LY6E, TCTA, ABCG1, TIPARP, CDC42EP3, AKAP8L, PCSK5, SP100, DAAM2, CXCL11, TNFRSF21, PCDH17, PNISR, FAM117A, PARP8,
POLG2, LMNA, ANKRD17, BST2, GSDMB, MARCHF6, MET, VGLL4, ADAR, PRSS23, SLC12A2, MMP7, EGR1, AIM2, INA, KRT7, H1-2, PRKD2, CDK17, RTP4, ARHGEF7, TGIF1, TAP1, GGTLC1

Link: https://ncbi.nlm.nih.gov/gene/84630
